# interleukin-15_human_PBMC_GSE59184_ligand:145

Organism: Homo sapiens
Source: Enrichr library Ligand Perturbations from GEO
Set type: genes differentially expressed after treatment with a ligand
Resource: http://www.ncbi.nlm.nih.gov/geo/

Up-regulated or higher (311):
TGFBI, SOCS3, CCR5, TNS3, CD274, RAP1B, IGF2R, SLC11A1, CTSB, MT1X, CDKN1A, TNIP3, WARS1, CD83, CD53, SDC4, GBP5, MT1H, PNMA1, GLA, BCL2A1, COX17, DTX3L, LILRA6, LITAF,
LMNB1, WFDC21P, CLEC4E, TNFAIP6, PPA1, DNER, SLAMF7, SERPINA1, GAPDH, PIM3, SECTM1, ADGRE1, ZC3H12A, HCK, RGL1, CISH, IFI35, PLP2, MTF1, CHI3L1, NOP10, TMBIM1, KCNN4, MCEMP1, EMP1,
CD44, IDO1, DNAJA1, TUBB3, SELENOK, HK3, SLAMF8, IL7R, CHST2, DCPH1, HSD11B1, CCR1, FCGR1BP, ANKRD22, EPSTI1, CCL8, RNF149, PLA2G7, UPP1, GPR84, TMEM60, GBP1, CD47, ACSL1, TNIP1,
MRC1, LILRA3, RAC2, GK3, CLEC4A, SMAD7, CXCL8, LILRB3, CD3D, PPP1R18, CCND3, GLRX, LRRK2, PSTPIP2, MREG, PIK3AP1, RAB13, FCGR1CP, TUBA1A, PSMB8, S100A10, TXN, UBE2L6, CYSTM1, VIM,
MT2A, CD300LF, DDX60, ENPP2, IL6, HSPA8, NPTN, PSME2, CCL3, PLAUR, MT1E, IER3, GBP3, SUSD6, ADAMDEC1, PLEKHO2, HIF1A, IL3RA, NFKBIA, GCH1, CCL2, N4BP1, ANXA2P2, ADM, GNA15,
EGR2, OLR1, RHBDF2, APOBEC3A, PILRA, FCGR3B, PSMA6, RNF19B, BATF2, MANF, KYNU, PPBP, UCP2, CYP1B1, TYMP, MT1F, NLRC5, RHOU, SELENOW, RAB31, FCER1G, GZMA, IFIT3, SMPDL3A, SPPL2A,
QPCT, ALOX5AP, SRGN, ARHGAP18, SLC7A11, IL1B, ACTG1, PIM1, SLC7A7, ANXA5, CCL22, CXCL9, YWHAZ, CAPG, LAP3, SAMD9L, LCP2, TNFAIP8, C3, ATP6V1B2, FNDC3B, PSMB9, NCF2, SLC43A3, CD14,
TAP1, LHFPL2, CXCL6, VNN2, KCNJ2, TUBB4B, TUBB6, DDIT4, MARCKSL1, SAMSN1, GZMB, IGSF6, NINJ1, CTSZ, PFN1, CXCL3, IRF7, GLUL, VPS37C, LYN, PLSCR1, PFKFB3, FPR2, GNG10, PSME1,
MYL12A, TAP2, HCAR3, SIGLEC10, EPB41L3, IRF1, S100A8, MXD1, SRXN1, GLIPR2, CALM1, C1orf122, BASP1, RALA, RAB24, PNP, PSMB10, LILRA2, RAB5IF, TUBA1B, CCL13, RUBCNL, TRIM21, SLC31A2, SOD2,
CKLF, CEBPB, MMP9, CAP1, LILRB1, CXCL2, ACTN1, THBS1, LAPTM5, CLEC5A, SQOR, HS3ST3B1, C3AR1, FBXO6, SCO2, CHST11, DUSP6, BAZ1A, GSTO1, CCL7, MAFB, PLEK, ATP13A3, STAT4, COXFA4L3,
MMP14, GJB2, AQP9, S100A9, SMCO4, CTSL, CD63, DYNLT3, MT1HL1, HPSE, VASP, KMO, MIR22HG, SLC39A8, CXCL10, IL2RB, NDUFV2, CXCL16, INHBA, SLC16A10, AHR, ACOD1, LIMK2, TLR2, SLC3A2,
LAMP3, TUBA1C, DYNLT1, MRPS6, STAT1, PTAFR, LGALS1, GBP2, LDHA, S100A11, NAMPT, VCAN, CXCL1, S100A12, CCL4, GPR137B, SERPINB2, MAFF, TUBB2A, SNX10, PLAAT4, MVP, LILRB2, PLAC8, CSF2RB,
SERPINB9, CLIC1, FPR1, CD82, RHBDD2, LOC100288617, TMEM138, CALHM6, PROCR, CXCL5, DSE

Down-regulated or lower (289):
MXI1, ITGAE, RPL7A, ERP29, NBPF11, SEC11A, EID1, LOC100133583, CAPZB, CTSK, SCP2, SPP1, IRF2, CTSS, RPLP0P6, RPL18AP3, ARHGEF6, FN1, RPL21, OGFRL1, DPYSL2, TOMM6, LY86, GPNMB, RPL3,
FUCA1, NSA2, RPS3A, LGALS2, GPX1, RGS2, NBPF15, RPS13, LGMN, GPR34, MT-ND4, RPL13A, LMO2, RPS23, PEBP1, PLD3, RPS14P3, MIR1244-3, EIF3H, CYFIP1, PSAP, VAMP8, CEBPA, RPL10A, MT-CO2,
NBPF10, RPS11, LIPA, EEF1G, AOAH, RPS24, NPIPB5, CD74, RPSA, NOTCH2NLA, TOMM20, BLVRB, HLA-DMA, MGST2, MT-CO1, GRN, ADK, FAM78A, ARRDC3, HBA1, RPL6, CPVL, RPL32, WWP1, NBPF9,
NBPF14, RASA4, RPL13, LPAR6, DPEP2, PRDX6, ERH, RPL19, TXNIP, RPS16, NCF4, HLA-A, RPL27, HLA-DPA1, RNASE1, SET, KLHDC2, RPS6, CD302, IRF8, PLBD1, GCLC, NPM1, DUT, CIAO2A,
ASRGL1, LTA4H, SORL1, RPL14, FCGRT, SPCS1, HBB, KDM2B, RNF44, ZDHHC7, YBX1, MAN2B1, SNHG6, HLA-DQA1, RPS3, RPLP0, GGTA1P, PPP1CC, RPL4, SLC25A5, HLA-DQB1, RPL7, RPL13AP6, CD4, RPL35,
ID2B, PHB2, RPLP1, EIF3L, NME1-NME2, EVI2B, ADI1, STAB1, TPT1, EIF3E, ACP5, HERPUD1, ATRAID, HLA-DRB5, POLR2E, SELENOP, GLB1, QARS, TMT1A, SGK1, RNASE6, NOTCH2, RPL5, APOC1, RPL26,
HLA-DRA, RPL18, PPT1, TSPO, RPL41, TENT5A, APEX1, GLIPR1, RPS4X, HMGN3, S100A4, AHRR, BNIP3L, DMXL1, TOMM7, ADA2, CFD, TXNDC16, SERPINF1, IFNGR1, SLC25A6, RPL8, RPS2, AP2S1, RPL7L1,
HMOX1, RPS5, RPL15, RPS8, NAP1L1, UBA52, NDUFA12, EEF1A1, EEF1B2, RTN1, HLA-DRB1, PKIB, RPS18, TMEM14C, INSIG1, CST3, TMEM123, BCAP31, SH3BGRL3, RPS26, MID1IP1, SH3BGRL, HNRNPA1, PTMA, GAPT,
RPL30, GTF2IP1, DCAF6, RPL22, JAML, TIPARP, SNRPD2, RPL17, NACA, ATP2B1-AS1, PARP4, RPL36, RPS17, ALDH2, NQO2, NARS1, CD36, CXCR4, PTMAP5, PKD1P1, STARD7, TMSB4X, RPL24, RPL29, LOC100131993,
MT-ND3, HADHB, PABPC3, MX2, VSIG4, CUTA, CAT, FCGR2B, TIMP2, CLEC10A, BTF3, LYZ, RPS25, RPL12, CARD9, RPL11, HIGD2A, CD52, PECAM1, ZFAS1, FABP5, RPL23A, F8A1, LOC100510519, SH2B3,
FTL, MT-ND2, TYROBP, SIGLEC1, SIDT2, PABPC4, NOP53, RPL9, FTH1P5, CSTA, F13A1, RPL36A, NACA4P, CD9, PDGFC, RSL24D1, PYCARD, MS4A6A, HCST, HLA-DRB3, EEF2, SLC46A3, ATP6AP2, HLA-DRB6, OXA1L,
EIF3CL, ACTB, GSTP1, NFXL1, HLA-DMB, FOS, MIR663AHG, TREM2, UQCRC1, ANP32B, ZFP36L2, MNDA, SLC25A3, CFP

Study: GSE59184
